LJP006 MCF7 24H-AZD-8055-0.12
Homo sapiens, Enrichr library LINCS L1000 Chem Pert

Set type: genes differentially expressed after treatment with a drug or compound
Resource: https://clue.io/

Up-regulated or higher (23):
S100A12, ERBB3, PNRC1, SELENOP, PLCB4, RPS11, SORL1, TFPI2, CCNG2, TIMP3, RALGDS, ABCG1, GNG11, GAB2, ERBB2, MGLL, KLHL24, SLC39A8, RBPMS, PERP, CEP57, MET, RBP4

Down-regulated or lower (26):
- ACLY (ATP citrate lyase)
- ACOT7 (acyl-CoA thioesterase 7)
- CCNE2 (cyclin E2)
- CDC25A (cell division cycle 25A)
- CNN3 (calponin 3)
- COL3A1 (collagen type III alpha 1 chain)
- CTPS1 (CTP synthase 1)
- E2F2 (E2F transcription factor 2)
- ENO1 (enolase 1)
- FAS (Fas cell surface death receptor)
- FGFR2 (fibroblast growth factor receptor 2)
- IFI44L (interferon induced protein 44 like)
- IFI6 (interferon alpha inducible protein 6)
- IFIT1 (interferon induced protein with tetratricopeptide repeats 1)
- ISG15 (ISG15 ubiquitin like modifier)
- LAGE3 (L antigen family member 3)
- MELK (maternal embryonic leucine zipper kinase)
- MGP (matrix Gla protein)
- PKIA (cAMP-dependent protein kinase inhibitor alpha)
- POLE2 (DNA polymerase epsilon 2, accessory subunit)
- RCAN2 (regulator of calcineurin 2)
- RGCC (regulator of cell cycle)
- SLC37A4 (solute carrier family 37 member 4)
- TUBB2A (tubulin beta 2A class IIa)
- TUBB6 (tubulin beta 6 class V)
- USP7 (ubiquitin specific peptidase 7)
